Organism: Homo sapiens
Source: Enrichr library LINCS L1000 Chem Pert
Set type: genes differentially expressed after treatment with a drug or compound
Resource: https://clue.io/

Up-regulated or higher (68):
- AKAP13 (A-kinase anchoring protein 13)
- ALDOA (aldolase, fructose-bisphosphate A)
- APBB2 (amyloid beta precursor protein binding family B member 2)
- ARHGAP33 (Rho GTPase activating protein 33)
- ASAP2 (ArfGAP with SH3 domain, ankyrin repeat and PH domain 2)
- ATN1 (atrophin 1)
- ATP2A3 (ATPase sarcoplasmic/endoplasmic reticulum Ca2+ transporting 3)
- BAG3 (BAG cochaperone 3)
- BEX4 (brain expressed X-linked 4)
- BRD3OS (BRD3 opposite strand)
- CAPZA2 (capping actin protein of muscle Z-line subunit alpha 2)
- CCDC15 (coiled-coil domain containing 15)
- CCHCR1 (coiled-coil alpha-helical rod protein 1)
- CD4 (CD4 molecule)
- CDK5R1 (cyclin dependent kinase 5 regulatory subunit 1)
- CLEC1B (C-type lectin domain family 1 member B)
- CLEC7A (C-type lectin domain containing 7A)
- COCH (cochlin)
- CTBP2 (C-terminal binding protein 2)
- CXCR5 (C-X-C motif chemokine receptor 5)
- DTNA (dystrobrevin alpha)
- DTX2 (deltex E3 ubiquitin ligase 2)
- EIF5A (eukaryotic translation initiation factor 5A)
- GABBR2 (gamma-aminobutyric acid type B receptor subunit 2)
- HAVCR1 (hepatitis A virus cellular receptor 1)
- HBB (hemoglobin subunit beta)
- HHLA1 (HHLA1 neighbor of OC90)
- HSPA1L (heat shock protein family A (Hsp70) member 1 like)
- HTR5A (5-hydroxytryptamine receptor 5A)
- IFNGR1 (interferon gamma receptor 1)
- IL6ST (interleukin 6 cytokine family signal transducer)
- IQCH (IQ motif containing H)
- LOC220594
- LSM14A (LSM14A mRNA processing body assembly factor)
- MTCL1 (microtubule crosslinking factor 1)
- MTHFD2 (methylenetetrahydrofolate dehydrogenase (NADP+ dependent) 2, methenyltetrahydrofolate cyclohydrolase)
- NEU2 (neuraminidase 2)
- NFIB (nuclear factor I B)
- NOS2 (nitric oxide synthase 2)
- NOTCH2 (notch receptor 2)
- NPAS2 (neuronal PAS domain protein 2)
- NPEPL1 (aminopeptidase like 1)
- NQO2 (N-ribosyldihydronicotinamide:quinone dehydrogenase 2)
- PATJ (PATJ crumbs cell polarity complex component)
- PCMT1 (protein-L-isoaspartate (D-aspartate) O-methyltransferase)
- PDLIM4 (PDZ and LIM domain 4)
- PLCE1 (phospholipase C epsilon 1)
- PLSCR2 (phospholipid scramblase 2)
- POU3F2 (POU class 3 homeobox 2)
- PPIB (peptidylprolyl isomerase B)
- PPID (peptidylprolyl isomerase D)
- PPP1R14B (protein phosphatase 1 regulatory inhibitor subunit 14B)
- PRRC2C (proline rich coiled-coil 2C)
- PTPN13 (protein tyrosine phosphatase non-receptor type 13)
- PTPRO (protein tyrosine phosphatase receptor type O)
- RASGRP2 (RAS guanyl releasing protein 2)
- RFX1 (regulatory factor X1)
- RPA1 (replication protein A1)
- RREB1 (ras responsive element binding protein 1)
- SLC29A1 (solute carrier family 29 member 1 (Augustine blood group))
- SLC30A10 (solute carrier family 30 member 10)
- TAF6 (TATA-box binding protein associated factor 6)
- TALDO1 (transaldolase 1)
- TANC2 (tetratricopeptide repeat, ankyrin repeat and coiled-coil containing 2)
- TBC1D1 (TBC1 domain family member 1)
- TM9SF1 (transmembrane 9 superfamily member 1)
- WASHC3 (WASH complex subunit 3)
- ZFAND5 (zinc finger AN1-type containing 5)

Down-regulated or lower (40):
- AKR1C1 (aldo-keto reductase family 1 member C1)
- APOC1 (apolipoprotein C1)
- APOC4 (apolipoprotein C4)
- APOD (apolipoprotein D)
- AQP1 (aquaporin 1 (Colton blood group))
- ASGR2 (asialoglycoprotein receptor 2)
- ASH1L (ASH1 like histone lysine methyltransferase)
- AURKA (aurora kinase A)
- BRCA2 (BRCA2 DNA repair associated)
- CCL18 (C-C motif chemokine ligand 18)
- CCNH (cyclin H)
- CELF2 (CUGBP Elav-like family member 2)
- CIB2 (calcium and integrin binding family member 2)
- COMT (catechol-O-methyltransferase)
- CYP51A1 (cytochrome P450 family 51 subfamily A member 1)
- DLK2 (delta like non-canonical Notch ligand 2)
- ERBB3 (erb-b2 receptor tyrosine kinase 3)
- EZH2 (enhancer of zeste 2 polycomb repressive complex 2 subunit)
- FAM135A (family with sequence similarity 135 member A)
- FEZ2 (fasciculation and elongation protein zeta 2)
- FOS (Fos proto-oncogene, AP-1 transcription factor subunit)
- FYN (FYN proto-oncogene, Src family tyrosine kinase)
- FZD7 (frizzled class receptor 7)
- GATA3 (GATA binding protein 3)
- GCAT (glycine C-acetyltransferase)
- HPRT1 (hypoxanthine phosphoribosyltransferase 1)
- ITGB3 (integrin subunit beta 3)
- KXD1 (KxDL motif containing 1)
- LARP1 (La ribonucleoprotein 1, translational regulator)
- LHCGR (luteinizing hormone/choriogonadotropin receptor)
- NR2F6 (nuclear receptor subfamily 2 group F member 6)
- PAK6 (p21 (RAC1) activated kinase 6)
- PMPCA (peptidase, mitochondrial processing subunit alpha)
- PNLIPRP2 (pancreatic lipase related protein 2 (gene/pseudogene))
- RAB27A (RAB27A, member RAS oncogene family)
- RARB (retinoic acid receptor beta)
- SINHCAF (SIN3-HDAC complex associated factor)
- ST3GAL6 (ST3 beta-galactoside alpha-2,3-sialyltransferase 6)
- ZNF862 (zinc finger protein 862)
- ZNF91 (zinc finger protein 91)

Gene list: CPC004 HEPG2 6H-benazepril hydrochloride-10.0
